LJP008 HA1E 24H-CGP-60474-1.11
Homo sapiens, Enrichr library LINCS L1000 Chem Pert

Set type: genes differentially expressed after treatment with a drug or compound
Resource: https://clue.io/

Up-regulated or higher (130):
ABCB1 ACKR3 ADH1B ADIPOQ ADIRF ALDH2 ALDH5A1 APLP2 ASAH1 ASRGL1 BCHE BSCL2 BSG CA12 CADM1 CALD1 CAV1 CD74 CDC42 CDH11 CERS6 CES1 CLCA1 CLU COL11A1
COL21A1 COL6A1 COLEC12 CPD CREG1 CTSC CTSO CXADR DAD1 DMTF1 DNAJC12 DNPH1 ECM1 EGR1 EIF5A ENPP4 EPHX1 ESR1 FABP4 FGFR1 FHL1 FMO2 FOS FOSB FOXF1
G0S2 G3BP1 GALNT12 GHR GOLGA8H GPM6A GPNMB GRIA2 GUSBP3 GYG2 HERPUD1 HIP1 HLA-B HLA-C HLA-F HLA-G IDS IFIT1 IFIT2 IGL IL13RA2 IL1A IL1R1 IQGAP1 ITGA8
ITM2A ITM2C JAG1 LAMP5 LTBP1 MAOA MCUR1 MEF2C METRN MGLL MSX1 NDN NID1 NQO1 NR4A2 NRP1 ORAI2 PCK1 PCOLCE2 PDGFRA PDIA3 PGGHG PLA2G2A PLEKHB1 PLIN1
PLPPR4 PRKAR2B PSENEN RAI2 RAMP1 RBP4 REL RGS5 RSAD2 SCARB2 SCG2 SEL1L3 SELENBP1 SELENOP SHC1 SPP1 STC1 SULF1 THY1 TIMP3 TMEM47 TPP1 TSPAN7 TTC3 TXN
TYROBP WNT5A ZNF264 ZNF652 ZSCAN18

Down-regulated or lower (97):
ARHGDIB, ASPM, ATP1B1, CCNA2, CCNB2, CD24, CDC20, CDC25B, CDKN3, CEACAM5, CENPA, CHERP, CKS2, CRK, CYP1B1, DCK, DLGAP5, DNAJB1, DNAJC9, EIF5A, FABP7, FHL2, FZD7, GABRP, GTPBP8,
GYG1, HLA-DQA1, HMGCS1, HOXA10, HSPA6, HSPA8, IDI1, IER5, INHBB, INSIG1, IVNS1ABP, KCTD12, KIF14, KLK6, KRT14, KRT17, KRT23, KRT6B, KRT7, LDLR, LTF, MACF1, MAFF, MALL, MBNL2,
MGP, MICAL2, MKI67, MYBPC1, NARF, NDRG2, NNMT, NUP62, NXN, PACSIN2, PCNA, PEG10, PFKP, PHLDA1, PNP, POU2AF1, PROM1, PSMG1, PTX3, RACGAP1, RAE1, RARRES1, RASA1, RRM2, S100A8,
S100A9, SAP30, SEC14L1, SLC16A3, SLC6A14, SMC4, SMCO4, SUV39H1, SYNCRIP, TCN1, TFAP2C, TIMM9, TM4SF1, TMX4, TPX2, TRAPPC3, UBE2C, USP1, USP22, VDAC1, XBP1, YTHDF1
